# CRCGN008_HEPG2_24H:O23

Organism: Homo sapiens
Source: Harmonizome dataset Carcinogenome Chemical Perturbation Carcinogenicity Signatures
Set type: small molecule perturbation
Association: gene-small molecule perturbation associations by differential expression of gene following small molecule perturbation
Measurement: gene expression by L1000 assay

1-hydroxyanthraquinone 2.5 um perturbation at 24 h in HEPG2 (Carcinogenome)

Increased expression (49):
EGF CLPX EPHB2 CHMP6 ADRB2 NMU EPHA3 GPER1 PFKL ZFP36 CCL2 HEBP1 CHN1 CNPY3 TIAM1 BPHL HLA-DRA JADE2 VPS28 SSBP2 TBXA2R FOS MAPKAPK2 TBP RAB31
SMYD5 GADD45A CSK ZNF589 CLEC5A SLC16A10 ADGRL4 LCN2 ITGA5 GNB2 CRYZL1 DEFA6 NOSIP DEFA5 RORB KCNJ8 TLR4 SLC7A9 FABP1 MORC3 RNPS1 MGAT4A RBMY1J CDO1

Decreased expression (28):
- HLA-DMA (major histocompatibility complex, class II, DM alpha)
- CHMP4B (charged multivesicular body protein 4B)
- TNFRSF21 (TNF receptor superfamily member 21)
- NUP85 (nucleoporin 85)
- CCNB2 (cyclin B2)
- ENOPH1 (enolase-phosphatase 1)
- ST6GALNAC2 (ST6 N-acetylgalactosaminide alpha-2,6-sialyltransferase 2)
- CCNB1 (cyclin B1)
- PKIG (cAMP-dependent protein kinase inhibitor gamma)
- HMG20B (high mobility group 20B)
- OXA1L (OXA1L mitochondrial inner membrane insertase)
- ATP6V1D (ATPase H+ transporting V1 subunit D)
- MRPS7 (mitochondrial ribosomal protein S7)
- NRIP1 (nuclear receptor interacting protein 1)
- MRPL58 (mitochondrial ribosomal protein L58)
- S100A1 (S100 calcium binding protein A1)
- TXNDC9 (thioredoxin domain containing 9)
- WBP2 (WW domain binding protein 2)
- REC8 (REC8 meiotic cohesin complex component)
- SAP30BP (SAP30 binding protein)
- CTSW (cathepsin W)
- MALT1 (MALT1 paracaspase)
- RBM34 (RNA binding motif protein 34)
- DDIT4 (DNA damage inducible transcript 4)
- GALNS (galactosamine (N-acetyl)-6-sulfatase)
- LLGL2 (LLGL scribble cell polarity complex component 2)
- LBHD1 (LBH domain containing 1)
- KCTD2 (potassium channel tetramerization domain containing 2)
